# CPC004 VCAP 24H-rs 39604 hydrochloride-10.0

Organism: Homo sapiens
Source: Enrichr library LINCS L1000 Chem Pert
Set type: genes differentially expressed after treatment with a drug or compound
Resource: https://clue.io/

Up-regulated or higher (10):
ATG9A, BZW1, CBFA2T2, COLGALT2, DIPK2B, EP400, IGHM, MVP, PKIG, TANC2

Down-regulated or lower (13):
CDC14B, DCPS, CCDC33, PTMA, APMAP, ZNF862, ZNF83, ZNF91, HLA-DRA, TMEM230, ENPP1, CCDC40, APC2
